Set: BRD-K05277255
Species: Homo sapiens
Database: Harmonizome dataset LINCS L1000 CMAP Chemical Perturbation Consensus Signatures
Set type: small molecule perturbation
Association: gene-small molecule associations by differential expression of gene following small molecule perturbation
Measurement: gene expression by L1000 assay

Increased expression (235):
KAT6B, ELL, CEBPD, MACROH2A1, SLC8A2, LRRK1, CPN1, KCNN2, USP25, FAIM, ZNF281, MYH9, MSL1, SERPINB2, TSPOAP1, SERPINB10, WAC, PPP1R10, SATB1, RTF1, NLRP3, TZMP1, STARD8, N4BP3, RPS24,
CSPP1, BBS1, INTS3, ADAMTSL3, ACTN1, MAPK6, DHDDS, LRRC8D, CDC42BPB, RPP38, TUT4, EHD3, MAST2, OXSR1, TAF6, BTBD2, IL15RA, SIRAL2, MYO7A, PLSCR4, MYLK, TNFAIP8, SLC3A1, PLCH1, SLC27A3,
PLCL1, ACIN1, MAPK14, MEFV, RHO, REPIN1, SRRM2, GGA1, CDC42SE1, ANP32A, PABPC4, TMCO6, LIG4, LARP4B, UBE2J1, ADSS2, SLC2A3, ARID1A, FARP1, EIF4B, MYC, RIPK2, SRRM1, ATAD2B, UBE3C,
SCARF1, PHC1, WDFY3, MAN1A2, DAZAP1, NCOR1, LRRN2, ERBB4, JUP, EPB41L1, KBTBD11, SNU13, GNB5, ARHGEF2, NOL9, AMBRA1, LHPP, TCF20, KHSRP, NUMB, ST3GAL6, CALB1, PTPRM, NF1, RAB11FIP3,
GYPC, GIGYF2, GORASP1, SLC43A1, AKT3, RPS20, TBC1D1, RPL27A, KCNA3, AGRN, SYNJ2, LAD1, SCMH1, KCNK5, ARID3A, EYA3, REXO2, ZZZ3, MEX3D, TYRO3, TPP2, SEMA4A, PGM1, NOP10, MTUS2,
MLLT10, BCL11A, GABRA5, JCAD, CNKSR2, GSAP, ARGLU1, STAP2, SLC37A1, TNRC6B, ITFG1, RTL8C, DYNC1I2, TIMM13, RBMS1, SVIL, IQSEC3, BRD1, YWHAH, CFAP298, GPBP1L1, SLC12A3, FNDC3B, LRRFIP1, TNFRSF17,
ANO1, WHR1, CHST1, FOXJ2, FAM174C, LAMC1, RBM47, NPHS2, FBXO46, CD28, PFN1, DCTD, CALR, ACTN4, APLP1, GFPT1, UPF1, ACADM, HIPK2, SPEG, ACTR3B, ZNF692, GRB10, KDM5B, HDAC9,
MLXIP, TCEAL9, POU2AF1, C2CD3, FBXL2, UPF2, ABI1, LCP2, INAVA, CDR2L, OPRK1, DCAF6, NUCLEOLIN, GFRA4, ARHGEF17, TEX2, MCM2, RPS17, NBPF10, PDGFRB, CSDE1, FAM50B, CACNA1C, DGKB, ANKRD17,
DTX3, EFCAB14, MCM4, GATAD2A, TESMIN, SFI1, RIC3, CDC42EP1, TNF, ARIH1, SNX27, IER5, ATP2C1, MNX1, TYW2, KTN1, KCNJ16, TCERG1, MYB, ATP1B1, ZNF783, RIPPLY3, RBFOX2, RAB25, PLAA,
ZNF444, CMAHP, MMP7, SLC1A1, CLXN, PODXL, KDM8, ENTPD1, KAT2A, ANKRD11

Decreased expression (230):
GALR1, HSDL2, CYP1A1, SLC35A3, CBR3, HLA-DRB6, ADRB2, RAB40AL, H2AP, POU3F1, IL13RA2, MICB, CIDEA, TIMM22, NAT1, VPS26A, CASP6, FEZ1, ZNF606, PIWIL2, NDUFS6, IFI35, EBNA1BP2, PLA2G2A, PARD6B,
TUBB2B, EMP2, PSMB9, RAMP3, LMAN2L, TREX2, ADIPOQ, GLB1, MICA, CRY1, RAB5IF, CITED1, TNFRSF1B, CD8B, ATXN7L1, IFI44, MB, ABCB4, CTNS, VAMP5, UFM1, LSAMP, EPB41L4A, IFI27, PIGT,
PRMT7, MCUR1, LIFR, BTBD18, BIRC5, CXCL14, SLC46A3, WDR25, SLC25A20, SERPINA3, SRD5A3, HBQ1, WNT16, KLRD1, EIF5A2, RAE1, BLVRA, EOLA1, HLA-DMA, CDO1, MED31, MDK, ACSF2, ABCA8, TRPV1,
TAOK1, LCN1, CIDEC, ACSL5, KAZALD1, ASCC3, SLC67A2, KITLG, NDUFB11, PDCD2, ATOX1, AKT1, NANS, GNLY, SIX1, LACTB2, NEU2, MYLK3, MTRR, APMAP, AGMAT, KLHL1, S1PR5, CENPX, OMP,
SYTL2, PSME2, LYPD1, EPYC, SOHLH2, KATNA1, HAPLN2, RHBG, TMEM106C, CRABP2, TBC1D30, TMEM165, VKORC1, ROBO1, MLN, TRPM8, KLK12, PLGRKT, DNAH17, WIF1, EBF2, ACKR1, EOLA2, SOX5, PCSK7,
P3H4, UBE2D4, OGN, NKAIN1, RBMXL2, QKI, PCK1, PTPRZ1, GLCE, TMEM187, HCCS, PRPF40A, RTN1, SGPL1, PECR, MED4, EN2, SNX17, PAEP, WNT11, DBF4B, KLRF1, GSC2, HFE, LIM2,
SEPHS2, ZNF785, EGFR, CCNJ, MTMR10, SNRNP27, IL37, MAGED2, PSMA6, MYL2, CEP112, PDPN, RAMP2, EXO5, LYPD3, CTSW, CLEC3B, RAP1GAP, ATP1A2, TSSK1B, MATN3, FYN, ATP6V0B, TMBIM4, KCNMB4,
BMP5, CD8A, HUS1, KLRK1, PYGO1, HP, DHX58, MRPS31, CSRP3, SLC4A8, CCL25, NAA10, GZMH, LRRC20, ATP6V0A4, ARR3, DCXR, GPR143, SAR1B, CCN5, NPFFR1, DCLRE1A, RPIA, REPS2, ARHGAP4,
CFI, GP9, KLK11, BRAP, FBXO22, GOLGA2P5, LGALS3, SIRT2, TEAD1, SLC25A30, ASAP3, CT55, SI, PRF1, ZNF79, ADCY9, ANO10, MLXIPL, DSE, PAX7, PSPN, CDSN, PRPF4, EPB42, ALDH3B2,
ASB4, FAM162A, TMEM222, TKTL1, TRAFD1
